GSE122067_2_v_1_mtch2_mouse
Mus musculus (genes given as human orthologs), Harmonizome dataset RummaGEO Gene Perturbation Signatures

af strain background c57bl/6 developmental stage e3.5 /variation wild type epiblast post implantation like cells (epilcs) vs cre 2il strain background c57bl/6 developmental stage e3.5 /variation mtch2 ko epiblast mouse embryonic stem cells (escs) (RummaGEO, )

Study: GSE122067
Link: https://rummageo.com/term-search?q=GSE122067
Set type: gene perturbation
Association: gene-gene perturbation associations by differential expression of genes across RNA-seq samples from NCBI GEO
Measurement: gene expression by RNA-seq

Increased expression (975):
MPPE1, TCL1A, PID1, GTF2F1, CAMK2N1, CLK3, ASTE1, PCLO, TNFAIP6, KIRREL1, WHAMM, CYTH1, MADD, PCCB, SLC67A1, FN1, TMEM102, ZFAND2A, FZD10, NPTN, OSBPL9, NCKAP1L, RIPK3, SH3BP1, RAB12,
EBF1, ACAP1, TMEM51, DCTN4, SMUG1, QPCT, KEAP1, YPEL2, ANO1, EEIG1, MTNR1B, RALB, KLF15, TPP1, LDB1, KDM3A, JAM2, TTBK2, SEMA4B, GLTP, CTSD, DLGAP4, TSEN54, AVPI1, RPP25,
TMEM120A, DAGLB, MGAT1, OSR2, SPG21, SLC12A7, PLCL2, GDF15, ATF7, FBXL8, VPS11, TSHZ1, GNAL, SETDB2, SLC19A3, C19orf47, RCAN1, AUH, DENND2C, LRRC34, ZNF536, GABARAPL2, ANXA5, ACOT9, EXOC6B,
SMCR8, PRR14, BCL2L1, PPP1R14D, SLC16A6, DPM1, IDH3B, FBRS, C12orf60, KCNC4, MAP7, MAP10, ZBTB44, SECISBP2L, SQSTM1, ABHD2, TRIM47, PTGR3, CLTC, MFGE8, MIER3, TRPS1, PREP, KTN1, TRIM7,
PGAP6, B4GALNT2, PLEKHG5, PPP1R13B, CPT1A, LRRIQ4, TMC4, RCHY1, FAM81A, RTEL1, NUCB1, RHCG, PI4KB, B4GALNT4, LRRC28, SLC25A14, LGALS3, STAT1, AP3M2, ATP11A, CSRP1, RAB11FIP5, PLEKHG3, SULF2, TIAM2,
KAT6B, CLK4, CLOCK, PGM1, FEZ1, IRF9, CNIH4, CLCN2, MDM2, ANGPTL3, PCED1B, RPGRIP1, GBA1, RUSC2, TICAM1, NHSL3, CEPT1, ZNF48, SLC8B1, PHAF1, MYO1E, VCAN, EGFL6, SAFB2, HOXC12,
CCAR1, IL34, LHFPL2, PERP, TBC1D8, RABGEF1, ARL8A, SLC4A2, CLSTN1, PCSK6, TEX264, SLC2A3, FUCA1, ZC3H12A, PLEKHM2, LMNA, ZBTB38, TTYH2, HOXB13, PSAP, GRHL3, EYA2, CEP135, GOLGA4, LAMC2,
AXIN2, PIERCE1, LAP3, ITGB7, DSTYK, SMIM14, RIN3, C1orf115, COLGALT2, KLF3, ARHGAP1, UBR4, TADA1, ZMIZ1, TRAK1, ALDH1A3, MFSD1, TACC2, ZNF865, SMPDL3A, UAP1L1, LAMP2, FAM53B, ZC3HAV1, SNX18,
CDKN1B, DENND10, IPMK, SLC6A8, HMG20B, DCLK3, PLCE1, TRAF3IP2, B4GALT6, KLF2, TBX3, HPS5, ZFHX2, GGA1, TRANK1, C2CD2L, CSGALNACT2, NAA40, SUMF1, MKNK1, PDGFA, ABLIM1, CMTM3, HYAL1, GPN3,
AOAH, CCDC22, CAMKK2, BAG5, PLPP1, DACT2, MPC1, CD79B, EPB41L1, ESRRB, DDC, AVIL, SYNGR1, LONP2, GAD1, CLDN4, ADAM10, CYP4F22, MTF2, ATP6V1A, IRGQ, CLTB, REPS2, RNH1, DDAH1,
ANXA1, AMACR, GCNT4, ZWINT, KALRN, BAZ2B, FBXO15, CD68, FADS6, KIT, TMEM39A, LETMD1, DSG2, CAST, HOXC13, DUSP1, PALM3, CPEB4, ACOX3, KIAA2013, PECAM1, CD55, MRPS6, TAS1R1, SOCS3,
WSCD2, CHRNA4, GALM, TM9SF4, NTN1, ALG2, UBE2L6, ITPK1, C11orf96, TAC3, CALCOCO2, MBD1, CD63, DNM2, MFSD12, SPARC, SH3TC1, GJB3, CD38, ASAH1, AAMDC, LXN, PRDM14, SOAT2, EPHB3,
SLC25A20, BRF1, SNAI1, TRAM1, MAP3K6, INSYN1, BMI1, CKB, PCSK7, PRR13, HOXD8, TMEM117, ERCC4, CEMIP, IL2RG, LPIN1, SPIC, CREB3, AOPEP, NGFR, FOXJ3, TSPAN10, FGD6, NSF, CTSF,
TRIM8, ROBO1, SLC7A8, GPRC5A, TPST2, RFX2, FNDC3B, RETSAT, AIRIM, CACNG1, SGPL1, BCAT1, DNAH8, C22orf15, SIRT4, TRIM62, ZDHHC17, CDIP1, MAGI3, NFATC2IP, JRK, CDO1, EPM2AIP1, HEXB, NPR1,
TERF2, HMGA2, GALNT1, GABARAP, ALDH1A2, TFEB, RNF123, CHD3, RANBP17, TMEM18, C1QTNF2, TENM4, ELF1, SLC13A5, ARL14EPL, TRIP11, ARFGAP1, C3orf70, CEP162, RUNDC3A, HHAT, LYN, MAPT, BET1L, NDRG1,
ASB8, WSB1, CDC37L1, TRPV4, DHX32, BLOC1S2, SLC4A8, ATG4B, HSPB8, MREG, ATG4C, ABCA7, DHRS3, MOCS3, DCTN1, KRTDAP, ADAMTS8, ABLIM2, XAF1, LAMP1, ATF5, CREB3L2, PRRG2, PIP4K2C, PDXDC1,
COX5A, FETUB, SPRYD4, RALBP1, ZNF436, CRYAB, CACNA1A, ANKRD13A, NUP62CL, KANSL1, OSBPL7, TMC8, SATB2, MYORG, CLN3, SGMS2, SPINT1, B3GAT3, WDR45, WLS, TRPV3, PBXIP1, ARID5B, TTC28, FLII,
OAF, MEIS2, FRMD4A, TMEM82, SPICP3, SLC15A1, TPCN1, RNF181, HOXC4, AARD, LAPTM5, CHMP2B, SOCS5, VANGL1, C16orf54, MYO19, DMTN, SLC17A9, TFAP2A, DLGAP3, NKX6-3, GPATCH2L, ICAM1, SPP1, GOLT1A,
PADI4, NXPH1, ACKR3, TNFRSF1A, PIGZ, WNT11, SWT1, MITF, AKAP1, RIMS1, BDKRB2, METAP1D, BTLA, NEO1, ALPL, PGLYRP1, TNFRSF8, TMF1, SRGN, CFP, NAGK, RBAK, TRMT1L, GRIK3, TTC17,
EPS8, TMPPE, HCFC2, FAABTP, CNDP2, B4GALT5, ANGPTL6, IRX2, NCOA6, SLC30A10, PCDHGC3, EPC1, SH3PXD2A, RHOU, AGTRAP, PLPBP, OCIAD2, MYBPH, NAB2, NECTIN4, HESX1, WDR62, MAP2K6, CTSA, EOMES,
EEF2K, ZNF408, NCSTN, FRY, DLGAP2, NYNRIN, STX12, ARAF, PLPP6, ZBTB7A, TOR1AIP2, NDST1, FFAR3, AK7, ENTPD7, EPOP, GSTO1, PLEKHB2, TEAD4, DYRK1A, TTN, AP3B1, MOBP, C2orf69, RNF13,
SLC27A4, PLIN2, SIRT3, TRAPPC8, PKN1, NODAL, SHTN1, SLC25A47, SLC41A1, SEC14L1, RENBP, CHPT1, ZBTB4, PDCD6IP, ADCY1, ELMO2, HEG1, RHOV, SLC18A1, TIGAR, CENPT, ATP9A, ABI1, RAC2, TMTC2,
P2RX4, TMEM59, RNF111, CXCL14, PIGC, CAMKMT, STX18, GRN, USP24, HES1, SEMA5A, POF1B, EPB41L4B, SIK1, SACK1H, TMEM108, OSTF1, NACC2, TMC6, ALG13, GSN, BRPF3, TMCO4, NAPEPLD, POMT2,
STK4, HTRA1, TFCP2L1, MRAS, RTKN, SDE2, TLX2, FNDC10, CKMT1B, SLC52A3, PARVB, GNPTG, NAA80, CTSB, TNFRSF10B, VPS35, SMOX, FHL1, SPRYD3, NGDN, RNF144B, YES1, CD37, FRK, H2AJ,
LCP1, PADI2, SDR9C7, GTF2H1, ADAP1, DKKL1, BRWD1, MTARC2, ARPIN, MFSD2B, CDC42EP1, LY6D, SFXN3, SNX20, MN1, DHRS11, DSC2, ATP6V0B, ITGB3, PITX1, USP49, MED17, F2R, MTCH1, KLHL20,
PIGH, KCNH3, FRMD6, DGKA, SLC35F6, GLMP, LRRC57, SRARP, ATP6AP1, UNC13B, SLC30A2, PSD, NLRX1, ILDR1, NR5A2, PLA2G4E, ZNF703, HSP90AA1, MYOF, ATP6V0C, VPS35L, LY75, KAT2B, CPNE2, ASS1,
TTLL10, MME, SOX6, SLC66A2, DNAJB4, MOB3C, EED, CLN8, COIL, TET2, DPP7, PLEKHH1, PCDHGA4, ITSN2, APMAP, KANK2, PPIP5K1, CWH43, CLN5, FAM222A, SPNS1, PMM2, HEXA, PLXNB2, ASPA,
NPC2, PROS1, AP5S1, CA6, DAP, SRGAP1, CUX2, ELK3, CNPY1, CD81, TBC1D13, ZAP70, TSPAN32, TMEM41B, MCF2, CMTM7, VPS13D, CADM4, ID4, IKBIP, PLK2, TRIM16, SRXN1, ADAM15, TINAGL1,
NLRP12, GLB1L, CFAP45, TMEM127, RPS6KB2, TNRC18, P4HTM, ELF4, DGKQ, GRAMD1B, GNPDA1, ELF3, EPHX2, ZFP42, NT5DC3, CDKN1A, CRISPLD2, SLC5A6, TRIM41, HOXC5, SH2D4B, SMARCA2, AP3D1, LRIG2, GAK,
CIDEA, TBX20, PPP1R37, ZNF292, GDPGP1, KCTD6, GJB5, FBXO10, CTNND2, ELOVL7, SPAG9, ADIPOR2, CHST3, DCUN1D3, CHM, CRTAC1, DNASE2, GBGT1, PDXK, DVL3, UBXN2A, S100A1, SUSD2, EMC1, GRIN1,
AMT, B2M, TRIM25, EOGT, PEX3, LMBRD1, NID1, TMUB2, LLGL2, GAA, SALL3, SLIT2, MSI1, ZNF654, NOTUM, M1AP, UBL3, GGCX, LYPD1, CBX4, CCDC166, GTF2A1, TBX2, ITPKB, GLIS3,
MEAK7, PRXL2A, SLC37A2, HOXC10, TNIP2, CD80, PLEC, CREG1, SEMA3B, TGFBR2, ADAM11, EBP, HS6ST1, SLC6A7, QKI, CYBA, MTM1, TEPSIN, ALOX12, CUEDC1, KDELR3, FAM107B, ARHGAP17, VPS37B, TIGD2,
TRMT44, GRID1, OTX1, FNDC1, PLET1, ADGRB1, VPS54, ABCC5, AFF1, PRICKLE2, SLC9A9, PSEN2, RNASE4, BTG1, TOGARAM1, MYNN, DSPP, TRPV1, TLL1, GIT2, NCF2, ANKIB1, LGALS8, ETFDH, CHMP4C,
CPPED1, MLLT6, ABCA5, CTTNBP2, HK1, SYNJ1, KMT2D, SLC39A4, ACBD5, ST14, WASHC2C, PTGES, JAK3, EFNA3, BROX, SBNO2, NXPE4, OR2I1, PARP4, SNAP29, FLVCR2, PIP5K1B, PTGR2, TDRP, EGFR,
C19orf12, LGALS1, KANK3, DPP6, RNF185, CDC42EP3, ISM2, STAT3, ATG16L2, PCDHGA12, FKBP15, MLEC, SDR39U1, MPZL2, TACC1, RAP2A, MBD5, MIEF2, RNF213, NFKBIA, GRM2, ABHD4, SLC18B1, OS9, RUNX2,
DLGAP1, RNASEK, ATG13, DOP1A, ZC3H7A, C1orf116, EDN1, HELZ, PHLDA3, UBTD1, RELL1, EMP2, PRKAG1, SERPINE1, A4GALT, PLA1A, PRICKLE3, ARHGEF10L, SCRT2, SRC, ITGAV, APOBR, ZNF12, PHYHD1, CD9,
RAB17, GOSR1, KRT8, PMEPA1, RAB3GAP1, TBC1D20, MYL11, UBD, PRDM16, PDPK1, ATP6AP2, GALK2, KCNJ12, MOK, CCDC93, DEDD2, EPHA4, STAT5A, MAML2, DPP4, SCO2, BTBD19, KCTD1, NPY, SLC25A48,
GNA13, MCM3AP, GALNT11, ACOX1, CALHM5, PGC, DNAJC6, AHNAK, CTDSP2, JUN, COMMD4, FRMD4B, NPFF, JUP, TREX1, ATP2B4, PTGS2, ZNF526, ULK1, BCAS2, SNX1, GIPC2, DOLK, IL6R, LAMA1,
GOLGA2, HACL2, CAPN1, DUSP8, EXOC4, SLK, NIPAL3, IL10RB, FFAR2, PDE8A, NIBAN1, AEN, ITGB4, SPON2, PPP2R2C, FCHO2, PDGFRB, DEGS1, SNRNP200, GSS, PIGA, CYP2S1, LOC124904660, SLC45A4, TRPC5

Decreased expression (1429):
AARSD1, AASDH, AASS, ABCC1, ABCD2, ABCF1, ABCG2, ABHD14A, ABI2, ABL2, ABRACL, ACACA, ACADL, ACAN, ACP1, ACSL3, ACSL4, ACTB, ACTN3, ACTN4, ACTR3B, ACTR8, ACVR2B, ADAM23, ADAMTS1,
ADAMTS10, ADAMTS16, ADAMTS6, ADARB1, ADARB2, ADGRB2, ADGRL1, ADGRL2, ADGRV1, ADK, ADPRM, ADSL, AFDN, AFF3, AGFG2, AGO1, AHCYL1, AHDC1, AIFM3, AIRE, AJUBA, AK6, AKAP9, AKR1B1, AKT3,
AKTIP, ALDH7A1, ALDH9A1, ALDOA, ALDOC, ALMS1, AMER1, AMOT, AMOTL2, ANAPC1, ANAPC13, ANKRD13D, ANKRD27, ANKRD50, ANO8, ANP32E, AP3S2, APOA2, APTX, ARAP3, ARHGAP18, ARHGAP19, ARHGAP22, ARHGAP24, ARHGAP28,
ARHGAP33, ARHGAP39, ARHGDIG, ARHGEF25, ARHGEF39, ARID1A, ARID2, ARID3B, ARL2, ARL4C, ARL6IP4, ARMC10, ARMCX2, ARMH4, ARNT, ARNT2, ARRB1, ARRDC1, ASAP2, ASL, ASPG, ASPHD1, ASPM, ASPNAT, ASRGL1,
ASXL1, ASXL3, ATAD1, ATCAY, ATL2, ATL3, ATOX1, ATP10A, ATP1A3, ATP23, ATP5F1E, ATP5IF1, ATP5MC2, ATRIP, ATXN2, AURKA, AURKB, B3GALT1, B4GALT2, BACC1, BAG4, BAHCC1, BANF1, BASP1, BBX,
BCAR1, BCAT2, BCL11A, BCL2, BCL2L11, BCL2L13, BCL6B, BCL7C, BCL9, BEND3, BLM, BMERB1, BMF, BNIP3, BOD1L1, BOK, BOP1, BPGM, BPTF, BRAF, BSPRY, BST2, BTBD2, BUB1, BUB1B,
BZW2, C12orf75, C1orf198, C1orf21, C1QTNF12, C7orf25, C8orf58, C8orf76, CA14, CACNA1B, CACNB3, CACNG6, CACNG7, CACNG8, CAD, CADM1, CALCA, CALM1, CALM2, CALM3, CAMK2G, CAMKV, CAMTA1, CARM1, CARMIL1,
CASP2, CASP3, CASS4, CASTOR1, CASTOR2, CBARP, CBR3, CBX1, CBX2, CCAR2, CCDC102A, CCDC112, CCDC136, CCDC187, CCDC3, CCDC6, CCDC85A, CCDC85B, CCDC85C, CCM2, CCN3, CCNA2, CCNB1, CCNB2, CCND2,
CCNE1, CCNI, CCNK, CCNO, CCNYL1, CCT2, CCT5, CCT7, CD151, CD276, CD79A, CDC20, CDC25A, CDC25B, CDCA2, CDCA7, CDCA7L, CDH10, CDH3, CDK17, CDK2AP1, CDK5R2, CDK8, CDKN1C, CDON,
CDR2, CDYL, CECR2, CELSR2, CEMIP2, CENPF, CENPK, CEP131, CEP43, CEP68, CEP76, CEP78, CEP97, CERS4, CGN, CGNL1, CHAC1, CHCHD6, CHD1, CHD4, CHD6, CHD9, CHRND, CHST1, CIMAP3,
CIRBP, CKAP5, CKS1B, CKS2, CLDN1, CLDN12, CLDN5, CLDN6, CLIP2, CLIP3, CLMB, CLMN, CLSTN3, CNIH1, CNKSR3, CNN1, CNN2, CNNM4, CNTNAP2, COL18A1, COLEC12, CORO1C, COX16, COX7C, CPSF6,
CRABP2, CRELD1, CRMP1, CSNK1G2, CSNK2A2, CSTF2, CTBP1, CTBP2, CTNNBIP1, CTPS1, CXCL12, CXXC4, CYB5A, CYFIP2, CYP19A1, CYP39A1, D2HGDH, DARS2, DBI, DBN1, DCAF13, DCAF17, DCTPP1, DCUN1D4, DDR1,
DDX1, DDX39B, DELE1, DENND11, DENND2A, DENND2D, DENND3, DENND5B, DERL3, DGKD, DHCR24, DHCR7, DHDH, DHX30, DIABLO, DICER1, DIPK1B, DIRAS1, DIS3, DIS3L, DLG3, DLG4, DLGAP5, DLL1, DLL3,
DLST, DMC1, DMTF1, DNAH1, DND1, DNM1L, DNMT3A, DNMT3B, DNMT3L, DOC2A, DOK2, DPP3, DPPA4, DPY19L1, DPY19L3, DPYSL5, DROSHA, DSTN, DTD1, DTNB, DTWD1, DTX4, DUSP4, DUSP6, DUSP7,
DVL1, DYNC1LI1, DYNC2I2, DZIP1L, E2F7, E2F8, EBNA1BP2, ECSIT, EEF1D, EFNB2, EGFL7, EGLN3, EHMT1, EIF1AX, EIF2A, EIF3I, EIF4B, ELAC2, ELAVL3, ELAVL4, ELL3, ELMO1, ELP3, EMILIN1, EML5,
ENC1, ENO3, ENOX1, ENPP2, ENPP3, EPB41, EPB41L5, EPCAM, EPHA1, EPN1, EPS15, ERFE, ESCO2, ESRP1, ETFBKMT, ETV2, ETV4, ETV5, EWSR1, EXOSC7, FAAH, FADS2, FAM111A, FAM131B, FAM163B,
FAM169A, FAM171A2, FAM220A, FAM3C, FANCD2, FANCE, FANCL, FARSB, FBL, FBN2, FBXL16, FBXO21, FBXW8, FCHSD2, FGD5, FGFR2, FGFRL1, FH, FHOD3, FIGN, FITM1, FKBP1A, FKBP2, FKBP4, FKBP5,
FLNA, FLNC, FLOT1, FLYWCH1, FLYWCH2, FMNL2, FNDC4, FNDC5, FOXH1, FOXI3, FOXO4, FOXP1, FOXR2, FPGS, FRA10AC1, FRMD5, FSCN1, FSD1, FTH1, FUBP1, FUT1, FZD2, FZD7, G2E3, G6PD,
GABRA4, GABRB3, GADD45G, GALK1, GALNT14, GALNT3, GAPDH, GART, GAS2, GAS2L3, GATAD1, GBX2, GC, GCLC, GCNT1, GDF1, GDI2, GEMIN5, GFM1, GFM2, GFOD1, GFOD2, GJA1, GJB2, GLDC,
GLI3, GLIPR2, GLMN, GLO1, GLOD4, GLT1D1, GMPS, GNA12, GNAO1, GNAQ, GNAS, GNAZ, GNB5, GNG2, GNG3, GNL3L, GNMT, GNPAT, GOLIM4, GON7, GOT2, GPAM, GPC1, GPD2, GPN1,
GPR153, GPR162, GPRASP3, GPRC5B, GPX7, GRAMD2B, GRB7, GRIK5, GRIN2B, GRK6, GSPT1, GSTT1, GTF2E1, GTF3A, GTF3C3, GTPBP1, GTPBP10, GUCY1B1, GUF1, GUK1, GZF1, H3-3A, HAPLN4, HARS1, HBS1L,
HCFC1, HDDC2, HECTD1, HECW1, HERC2, HERC3, HERPUD1, HES6, HIBCH, HIF3A, HIPK1, HIRIP3, HJURP, HMGA1, HMGN5, HMGXB4, HNRNPA1, HNRNPH3, HNRNPL, HOOK1, HOOK3, HPN, HRAS, HRH3, HS6ST2,
HSD17B10, HSD17B11, HSPA4L, HUS1, IARS2, ICOSLG, IDE, IDH3A, IFI27L2, IFRD2, IFT88, IFTAP, IGFBP2, IGFBP5, IGFBPL1, IGLON5, IGSF1, IGSF8, IGSF9, IL10, INA, INCENP, INO80E, INPP5F, INSL6,
INSM1, IPO11, IPO13, IPO5, IRS4, ISOC1, ISYNA1, ITGA1, ITGB1, ITPR1, ITPRIP, JADE2, JCAD, JPH1, JPH3, JPH4, KBTBD2, KCNH6, KCTD13, KCTD3, KHDRBS1, KHDRBS3, KHK, KIAA1958, KIF11,
KIF18A, KIF1B, KIF21B, KIF22, KIF23, KIF24, KIF2A, KIF2C, KIF3C, KIF5C, KLC3, KLF11, KLF13, KLF7, KLHL12, KLHL14, KLHL21, KLHL23, KLHL7, KNL1, KNSTRN, KPNA3, KPNA6, KRAS, KRTCAP3,
L1TD1, L2HGDH, L3MBTL2, LAMTOR2, LANCL2, LARP1, LAT, LAYN, LBH, LBR, LCA5, LDB2, LDHA, LDLRAD3, LEF1, LGR4, LHFPL4, LIMD2, LIMK1, LIN28A, LIN28B, LMLN, LMO4, LPCAT1, LPCAT2,
LPCAT4, LRATD1, LRATD2, LRFN1, LRFN4, LRP2, LRP4, LRP8, LRRC61, LRRC8C, LRRK2, LSM14B, LSM7, LSR, LSS, LTBP1, LY6E, LYAR, MACO1, MACROD2, MAEL, MAML3, MAOA, MAP1B, MAP2,
MAP7D1, MAP7D3, MAPK1, MAPK11, MAPK12, MAPK3, MAPK4, MAPK6, MAPK8IP1, MAPRE2, MARCHF9, MARCKS, MARCKSL1, MARVELD2, MATN2, MATN3, MAZ, MBOAT1, MBOAT2, MBTD1, MCM2, MDC1, MDFI, MDK, MDN1,
ME2, MED14, MEF2D, MEGF6, MEIOC, MELK, MEST, METRN, METTL4, METTL9, MEX3C, MFAP3L, MFAP4, MGST1, MICAL2, MID1IP1, MIF, MINDY3, MINPP1, MIOS, MIX23, MKI67, MKRN1, MLXIP, MMAB,
MMP14, MMP2, MMP25, MMS22L, MND1, MOSPD3, MPDZ, MPG, MPHOSPH8, MPLKIP, MPP3, MRC2, MRGBP, MRPL11, MRPL28, MRPL48, MRPS27, MRTO4, MSANTD2, MSANTD3, MT3, MTA1, MTA3, MTAP, MTCH2,
MTCL1, MTDH, MTMR14, MTMR9, MTRES1, MUTYH, MXRA7, MXRA8, MYB, MYCBP, MYCL, MYCN, MYEF2, MYH10, MYL6, MYL9, MYRF, NAA10, NABP2, NAF1, NAMPT, NASP, NAV2, NBEA, NBEAL2,
NCAPD2, NCAPG, NCBP1, NDRG2, NDUFAF3, NDUFS3, NECAB3, NECTIN3, NEK1, NEUROD1, NEXN, NFASC, NFKBIZ, NFYB, NHP2, NHS, NIN, NIPSNAP1, NIT2, NKD1, NKD2, NKRF, NME4, NMRAL1, NNAT,
NOLC1, NONO, NOP10, NOPCHAP1, NOS3, NOTCH2, NPHP3, NQO2, NRAS, NRBP2, NREP, NRSN1, NRXN2, NSD2, NSL1, NSMF, NT5DC2, NTMT1, NUCLEOLIN, NUDC, NUDCD3, NUDT14, NUDT8, NUFIP2, NUP160,
NUP205, NUP37, NUP85, NVL, OAZ1, OAZ2, OBSL1, OCEL1, OCLN, ODAD1, ODC1, OGA, OGFRL1, OLA1, OLFML2A, OPRK1, OPRL1, ORC3, OST4, OTOP1, OTUB2, OTUD7A, OTX2, OVOL2, P3H2,
PABPC4, PABPC4L, PACC1, PACS1, PACSIN3, PAIP2, PANK4, PARK7, PARL, PARP16, PARP8, PASK, PBRM1, PBX1, PBX3, PCBP2, PCBP3, PCBP4, PCCA, PCDH18, PCDHGC4, PCLAF, PCNX1, PCSK9, PDAP1,
PDCL, PDE3B, PDE9A, PDK1, PDK3, PDLIM7, PDZD4, PEBP1, PECR, PEDS1, PER3, PEX7, PFAS, PFDN2, PFKL, PGBD1, PGK1, PGRMC1, PGRMC2, PHC1, PHF10, PHF21A, PHF21B, PHF6, PHGDH,
PHLDA2, PHLDB1, PHTF2, PHYHIPL, PHYKPL, PI4K2B, PIF1, PIGQ, PIM2, PIMREG, PIP4K2B, PIPOX, PITPNM1, PITRM1, PIWIL4, PKDCC, PKIA, PKM, PKN3, PKP2, PLA2G10, PLA2G6, PLCD1, PLCG1, PLCXD2,
PLEKHA1, PLEKHA5, PLEKHG2, PLEKHO1, PLK1, PLK4, PLS3, PLXNA3, PLXNB1, PMAIP1, PNMA2, PODXL, POLD1, POLD2, POLE, POLR1E, POLR2F, POU3F1, POU6F1, PPEF2, PPFIBP1, PPHLN1, PPID, PPIF, PPM1M,
PPP1R14B, PPP1R14C, PPP1R16B, PPP1R1A, PPP1R9A, PPP2R1B, PPP2R2D, PPP4R4, PPP5C, PPTC7, PRDM5, PRDX1, PRDX5, PRELID3A, PREX1, PRKAB2, PRKAR2B, PRKCB, PRKCG, PRKRA, PRMT2IP, PRMT3, PROB1, PROM1, PROSER3,
PRPS1, PRR36, PRSS50, PSMA7, PSMA8, PSME4, PSMG2, PTCH1, PTCH2, PTGIS, PTN, PTOV1, PTPA, PTPN11, PTPN13, PTPN3, PTPRF, PTPRN, PUS7, PWWP3B, PXDC1, PXDN, PYCR3, QDPR, QPRT,
QSER1, QTGAL, RAB3D, RAB3IP, RAD1, RAD51AP2, RAD54L, RALGPS1, RAMP3, RANGRF, RAPGEF5, RARG, RASL11A, RASL11B, RASSF2, RASSF3, RASSF4, RAVER2, RBBP6, RBM12, RCBTB2, RCN3, RESF1, REXO4, RFC1,
RFC2, RFC4, RGS10, RGS11, RGS16, RGS9BP, RHEBL1, RHOBTB3, RIDA, RILPL1, RIMKLB, RIMS3, RIMS4, RIOX2, RIPK2, RNF122, RNF144A, RNF168, RNF170, RNF187, RNPS1, ROR1, RP9, RPAP3, RPL22,
RPL26, RPL37A, RPL41, RPL7A, RPP14, RPRD1A, RPS21, RPS6KA5, RPS6KA6, RRP1, RRP36, RSPH1, RSPO1, RTN4IP1, RUVBL1, RUVBL2, S1PR2, SAE1, SALL2, SAMM50, SANBR, SAP25, SAPCD2, SATB1, SAXO6,
SBF2, SCAF4, SCN1A, SDAD1, SDC1, SEH1L, SEL1L3, SELENOP, SELENOW, SEMA3E, SEPHS1, SEPTIN10, SEPTIN6, SERINC2, SESN3, SESTD1, SETBP1, SETD5, SETD7, SETX, SF3A1, SFRP2, SFXN1, SGTB, SH2D5,
SH3BGRL, SH3BP5, SH3KBP1, SHANK3, SHB, SHROOM4, SIGMAR1, SIMC1, SINHCAF, SKA1, SKIL, SKP2, SLAIN1, SLC16A2, SLC16A3, SLC19A1, SLC1A3, SLC24A1, SLC25A23, SLC25A40, SLC25A5, SLC27A2, SLC27A6, SLC29A4, SLC2A5,
SLC35F1, SLC37A4, SLC38A2, SLC39A14, SLC43A1, SLC4A3, SLC4A7, SLC5A5, SLC5A7, SLC6A15, SLC7A3, SLC7A7, SLC8A1, SLC8A2, SLC9A5, SLCO3A1, SLITRK4, SMAD7, SMARCA1, SMARCA4, SMARCD1, SMC3, SMCHD1, SMCO4, SMIM13,
SMO, SMS, SNAP25, SNAP47, SNN, SNRNP70, SNRPG, SNX24, SNX31, SOAT1, SORBS2, SORT1, SOX1, SOX11, SOX12, SOX3, SOX4, SPACA6, SPAST, SPATA13, SPATA2, SPATA24, SPEG, SPIRE1, SPOCK2,
SPON1, SPRED1, SPRED2, SPRY4, SPRYD7, SPTA1, SPTB, SRF, SRL, SRM, SRPK2, SRRM2, SRSF1, SRSF9, SSBP1, SSBP3, ST6GAL1, ST6GALNAC6, ST8SIA2, ST8SIA3, STAG2, STAP2, STC2, STEAP2, STK10,
STK17B, STK24, STK26, STK39, STK40, STMN1, STOML1, STON2, STRBP, STT3B, STX16, STX6, STXBP1, STXBP5, SULF1, SUMO2, SUMO3, SUPT6H, SUSD5, SUV39H1, SUV39H2, SV2A, SVIP, SWAP70, SWI5,
TAF2, TAGLN, TAL1, TAOK2, TARDBP, TASOR2, TASP1, TBC1D14, TBL2, TCAF2, TCEA2, TCEA3, TCERG1L, TCF15, TCF3, TCF7, TCFL5, TDP1, TDRD12, TDRD5, TESMIN, TFAM, TFAP4, TFDP2, TFE3,
TGIF2, THBS3, THBS4, THEM6, THOP1, THY1, TIAL1, TIMM17B, TIMM50, TJP1, TKT, TLCD3B, TMCC3, TMCO6, TMEM100, TMEM106C, TMEM131L, TMEM132A, TMEM145, TMEM154, TMEM205, TMEM209, TMEM230, TMEM45A, TMEM47,
TMEM50A, TMEM59L, TMEM98, TMSB4X, TMX4, TNFAIP8, TNFSF11, TNNT1, TNPO3, TNRC6A, TOMM34, TOMM70, TOP2A, TOR3A, TP53BP1, TP53BP2, TP53INP2, TPGS2, TPI1, TPM1, TPM2, TPM4, TPST1, TPX2, TRAF4,
TRERF1, TRIB1, TRIB2, TRIM2, TRIM33, TRIM36, TRIM37, TRIM44, TRIM59, TRIO, TRMT10A, TRMT5, TRNT1, TRO, TROAP, TSEN2, TSLIG3A, TSPAN2, TSPAN4, TSPAN7, TSTD1, TTC21B, TTC5, TTF2, TTK,
TTLL4, TTYH3, TUB, TUBA1A, TUBB4A, TUBB6, TULP1, TWF2, TXNDC5, TXNRD1, UBA3, UBE2K, UBE4B, UBQLN2, UBR7, UBXN7, UCHL1, UCP2, UGDH, UHRF2, UNC5B, UNKL, URI1, USP15, USP22,
USP25, USP28, USP39, USP44, USP47, USP48, USP54, USP6NL, UTF1, UTP25, VARS1, VASH2, VAT1L, VAV2, VBP1, VCL, VGF, VLDLR, VRK1, VRTN, VWA2, VWC2, WASF3, WDR12, WDR24,
WDR31, WDR36, WDR86, WDR89, WEE1, WIPI2, WIZ, WNK3, WNT5A, WWC1, XK, XKR5, XPO4, XPO7, XRCC6, YBX3, YDJC, YPEL1, YPEL3, YWHAQ, ZBTB46, ZCCHC18, ZCCHC3, ZDHHC21, ZIC3,
ZIC5, ZMYND19, ZMYND8, ZNF142, ZNF250, ZNF280C, ZNF318, ZNF341, ZNF354C, ZNF423, ZNF451, ZNF462, ZNF467, ZNF473, ZNF496, ZNF512, ZNF532, ZNF566, ZNF608, ZNF609, ZNF618, ZNF639, ZNF664, ZNF692, ZNF770,
ZRANB1, ZSWIM4, ZSWIM5, ZYX
